Organism: Homo sapiens
Source: Enrichr library Diabetes Perturbations GEO 2022
Set type: genes differentially expressed in disease samples or models against controls
Resource: https://appyters.maayanlab.cloud/#/Gene_Expression_T2D_Signatures

Up-regulated or higher (92):
- ACSF2 (acyl-CoA synthetase family member 2)
- ADCK1 (aarF domain containing kinase 1)
- AGR2 (anterior gradient 2, protein disulphide isomerase family member)
- AKAP14 (A-kinase anchoring protein 14)
- ALPI (alkaline phosphatase, intestinal)
- ALS2CL (ALS2 C-terminal like)
- ANGPTL7 (angiopoietin like 7)
- ANXA13 (annexin A13)
- APOA1 (apolipoprotein A1)
- APOA4 (apolipoprotein A4)
- APOBEC1 (apolipoprotein B mRNA editing enzyme catalytic subunit 1)
- ARHGAP36 (Rho GTPase activating protein 36)
- ASGR1 (asialoglycoprotein receptor 1)
- ASTE1 (asteroid structure-specific endonuclease 1)
- CALML4 (calmodulin like 4)
- CAPS2 (calcyphosine 2)
- CCDC180 (coiled-coil domain containing 180)
- CDH17 (cadherin 17)
- CDHR5 (cadherin related family member 5)
- CDK14 (cyclin dependent kinase 14)
- CHD7 (chromodomain helicase DNA binding protein 7)
- CHRNB1 (cholinergic receptor nicotinic beta 1 subunit)
- COX6A2 (cytochrome c oxidase subunit 6A2)
- CRYBA2 (crystallin beta A2)
- CTNNAL1 (catenin alpha like 1)
- CTSG (cathepsin G)
- CXCL13 (C-X-C motif chemokine ligand 13)
- DNAH2 (dynein axonemal heavy chain 2)
- DOCK6 (dedicator of cytokinesis 6)
- DSCAM (DS cell adhesion molecule)
- EPB41L4A (erythrocyte membrane protein band 4.1 like 4A)
- FABP1 (fatty acid binding protein 1)
- FABP2 (fatty acid binding protein 2)
- FABP7 (fatty acid binding protein 7)
- GBP3 (guanylate binding protein 3)
- GCGR (glucagon receptor)
- GEM (GTP binding protein overexpressed in skeletal muscle)
- GPATCH8 (G-patch domain containing 8)
- GRB10 (growth factor receptor bound protein 10)
- HMCN1 (hemicentin 1)
- HOXD12 (homeobox D12)
- HSPA1A (heat shock protein family A (Hsp70) member 1A)
- ICAM1 (intercellular adhesion molecule 1)
- IFI44L (interferon induced protein 44 like)
- IGF2BP2 (insulin like growth factor 2 mRNA binding protein 2)
- IL18 (interleukin 18)
- IZUMO3 (IZUMO family member 3)
- JCHAIN (joining chain of multimeric IgA and IgM)
- KRT20 (keratin 20)
- LGALS2 (galectin 2)
- LYPD8 (LY6/PLAUR domain containing 8)
- MME (membrane metalloendopeptidase)
- MNS1 (meiosis specific nuclear structural 1)
- MT-ND6 (mitochondrially encoded NADH dehydrogenase 6)
- MUC13 (mucin 13, cell surface associated)
- MUC2 (mucin 2, oligomeric mucus/gel-forming)
- MUC6 (mucin 6, oligomeric mucus/gel-forming (gene/pseudogene))
- NAALADL2 (N-acetylated alpha-linked acidic dipeptidase like 2)
- NECAB2 (N-terminal EF-hand calcium binding protein 2)
- NPEPL1 (aminopeptidase like 1)
- NPR1 (natriuretic peptide receptor 1)
- NUP93 (nucleoporin 93)
- PAPPA2 (pappalysin 2)
- PIGR (polymeric immunoglobulin receptor)
- PLAC8 (placenta associated 8)
- PRAP1 (proline rich acidic protein 1)
- PRTG (protogenin)
- PYROXD2 (pyridine nucleotide-disulphide oxidoreductase domain 2)
- RASGRF2 (Ras protein specific guanine nucleotide releasing factor 2)
- RBM25 (RNA binding motif protein 25)
- RBP2 (retinol binding protein 2)
- RDH13 (retinol dehydrogenase 13)
- REG3G (regenerating family member 3 gamma)
- S100G (S100 calcium binding protein G)
- SGCD (sarcoglycan delta)
- SHANK2 (SH3 and multiple ankyrin repeat domains 2)
- SLC12A7 (solute carrier family 12 member 7)
- SLC26A3 (solute carrier family 26 member 3)
- SLC28A3 (solute carrier family 28 member 3)
- SNRPC (small nuclear ribonucleoprotein polypeptide C)
- SPP1 (secreted phosphoprotein 1)
- SPTBN2 (spectrin beta, non-erythrocytic 2)
- STX16 (syntaxin 16)
- SYNE2 (spectrin repeat containing nuclear envelope protein 2)
- TFF2 (trefoil factor 2)
- TMEM207 (transmembrane protein 207)
- TMIE (transmembrane inner ear)
- TRDN (triadin)
- TTYH1 (tweety family member 1)
- USH1C (USH1 protein network component harmonin)
- XDH (xanthine dehydrogenase)
- ZG16 (zymogen granule protein 16)

Gene set: GSE26978 Wt-Vs-Gtype1 Mm Chip Islets
Study: GSE26978
